Set: Econazole_MIA PaCa-2
Species: Homo sapiens
Database: Harmonizome dataset Tahoe Therapeutics Tahoe 100M Perturbation Atlas
Description: Econazole perturbation in MIA PaCa-2 cell line (Tahoe Therapeutics)
Set type: drug perturbation
Association: gene-drug perturbation associations by differential expression of gene following drug perturbation
Measurement: gene expression by RNA-seq

Increased expression (100):
MT2A TXNRD1 ERRFI1 CENPF TOP2A MKI67 PABPC1 TOP1 HSP90AB1 RTN4 KTN1 EEF2 POTEF MT1E EZR NPM1 MT1X FKBP5 KPNA4 ASPM YBX1 RAI1 SMC4 HSP90AA1 IGF2BP3
SET ACTR2 TPX2 BCL2L1 EIF3A SPRED2 EMP1 UACA TMEM41B ECPAS HSPD1 RPS4X MIS18BP1 CENPE ZFP36L1 ZEB1 PRRC2C SEC14L1 SLC20A1 PCBP2 KIF14 EGR1 PYGB KLF6 SHC1
WDR43 PDE4D ARHGAP29 AKAP9 YWHAG GCLM GARS1 MSN GPAT3 CSNK1A1 NUCKS1 CCDC88A NUP58 EPRS1 PCM1 CAPN2 CKAP2 ANGPTL4 MATR3 ACTR3 PRKDC ANLN ECT2 SRRM2 CKAP5
CDC42BPA ITGB4 EIF5B NCAPD2 LUC7L2 RPL5 DDX56 CBX3 NACA CDCA2 SREK1 KIF18B PNN FUBP1 CEP170 IL6ST CLTC GAS2L3 TPM3 ARPC2 ARHGEF12 ERCC1 EIF4G1 MTF2 UBE2C

Decreased expression (100):
NFAT5 TP63 CD44 IMMP2L SEMA3A PSD3 DST GBE1 CADM2 GAPDH HLA-B FMNL2 ZDHHC14 RASSF8 WARS1 EHBP1 PDE10A EPHA4 TSC22D1 TNS3 EFNA5 HSP90B1 SEMA3C IL1RAPL1 SP100
STAT1 CSMD3 TMSB10 PARP14 DPYD RIGI SDK1 TPT1 DDX60L RNF213 TMSB4X HDAC9 CMIP SOD2 LPP LRRC49 PRELID2 AGAP1 PLSCR1 RAB7A PTK2 DLG1 IFIH1 DENND1A RAD51B
CFAP299 KDM4B VCL PTMA SQSTM1 MYOF GNGT1 HSPA5 BICD1 SRGAP1 SMURF1 AEBP2 DPH6 ZC3HAV1 NEK10 GNPDA1 SLC4A7 ERO1A KCNMA1 EIF2AK2 RPL35A WSB1 SMURF2 EXOC4 TGM2
DNER SERPINE1 INTS6 TRIO ZSWIM6 ECE1 RAB27B ZNF217 KDM4C NDRG1 TM4SF1 IFI6 STK17A APP CAPRIN2 IFIT3 RPL26 HERC4 MACF1 KDM3A SMAD3 OAS3 WDR27 LOXL2 COL5A2
